astemizole-1365
Homo sapiens, Harmonizome dataset CMAP Signatures of Differentially Expressed Genes for Small Molecules

Set type: small molecule perturbation
Association: gene-small molecule associations by differential expression of gene following small molecule perturbation
Measurement: gene expression by microarray

Increased expression (100):
HOMER1, PPP1R16B, BMP2K, SLC7A6, CD86, OSBPL11, TNFAIP6, WHR1, BLTP1, ARL1, FTH1, CNNM2, SCD, BSCL2, ENO3, PDGFA, EIF1B, MT1H, MAFF, CCL4, CYP51A1, PLPP1, LGALS3, TRADD, MT1G,
LRP10, ERG28, HMGCS1, MT1F, PAN2, ANXA2, NEU1, POLD4, RABGGTB, MT1X, TOX4, PCSK7, SDCBP, SGK1, RGS2, NAAA, KIZ, EVI5, DERL2, CLEC7A, AQP9, SPDEF, CCNG2, LDLR, RAB5C,
PGAP6, RDH11, HMGCR, GADD45B, ALG13, OGA, ERCC2, WIPI1, SAT1, LYSET, BCL3, PLSCR1, CCS, AHCYL1, MT1E, CHKA, GABPB1-IT1, LPIN1, RGS1, ANP32A, SLC31A1, SCML1, CYB5B, SPP1, MT1HL1,
NRP2, VPS26C, IL1R1, CXCL8, SQSTM1, BAMBI, IER3, MSMO1, KLF11, MT2A, IFI30, GPNMB, GBP2, EGR2, SLC25A23, INSIG1, CCL20, SHARPIN, ATXN7, SHFL, CD83, DHCR7, KBTBD4, CDKN2C, ENPP2

Decreased expression (99):
ABT1, ADAT1, ADRB2, APEX2, ARHGAP4, ATAD5, B4GALT2, BCCIP, C5orf22, C8ORF60, CA2, CACNA2D3, CBFA2T3, CCDC15, CCNT1, CER1, CHRNB2, CNOT6, COPS7B, COX6A2, DEAF1, DECR2, DFFB, DNAJC11, DOK2,
F13A1, GATAD2A, GINS4, GPD1L, GSTM2, GTPBP3, GUSBP3, H1-2, HELLS, IL2RB, IMPDH1, ITGAL, KCNMB1, KCNS1, KIAA0894, LAMP5, LBR, LILRA6, LMNB1, LRPAP1, MAN2C1, MAPKAP1, MMP9, MOSPD3, MRPL24,
MS4A6A, MTREX, NCKAP1L, NEIL3, NHEJ1, NOC2L, NOL6, NTHL1, NUCB2, P2RY6, PADI1, PAK1IP1, PAQR4, PDPR, PES1, PIGR, PIP5K1C, PLAC8, POLR1G, PRR14L, PRTN3, PTPN4, PTPN9, RBBP5, RBM15B,
RNF125, RPL23AP32, RPS6KA4, S100A9, SENP2, SLC17A9, SLC29A1, STAC, SUN2, SUZ12P1, TAOK1, TBL3, TCTN2, TDRD7, TENT5A, TMBIM4, TSPAN32, TUBA3C, UPF3B, URGCP, XKR8, ZNF652, ZNF654, ZNF669
